Organism: Homo sapiens
Source: Harmonizome dataset LINCS L1000 CMAP Chemical Perturbation Consensus Signatures
Set type: small molecule perturbation
Association: gene-small molecule associations by differential expression of gene following small molecule perturbation
Measurement: gene expression by L1000 assay

Increased expression (188):
TIMP1, RBPMS, ITGA4, TYMS, C1R, PROS1, NNMT, SVEP1, GLYAT, MAP4K1, CFI, AMOTL2, CCL19, EBI3, MMP7, FUZ, TNFSF10, TMEM176B, ZBTB38, TMSB4Y, GRM4, AASDHPPT, RTP4, ASPA, RBBP8,
TEC, CCL21, RARRES2, PSG1, SPAG6, GUCY1B1, STS, MMP10, CHST4, TASOR, HYAL1, CDC14A, TMEM176A, ESR1, TNFRSF10B, LAMA2, CXCL6, SLC34A2, NRIP2, CCDC102B, SCN10A, CD19, MRPS15, UTP11, ARHGEF5,
TASL, SERPING1, LIMS3, FMO3, DPYS, KCNK15, MID1, C4BPA, TRIM13, RNF39, TRIM22, AMACR, FLRT3, NISCH, C7, C3, HTR1B, IRF9, IL37, BCL7B, PTPN6, MAPK13, CFB, CDH6, BPIFA1,
FMO4, PANX1, BHMT2, GUCY1A2, SLC17A3, OGDHL, EXOSC10, SH3PXD2A, AOX1, S100PBP, SPON2, TNFRSF17, MYDGF, SGK1, PKP4, IRAG2, CCDC198, OBP2A, CXCL1, MATN1, HAPLN2, SEM1, NACC2, ZNF264, MCTP2,
PPP2R3A, RASSF9, CXCR4, PPT2, ST6GALNAC2, STAT5A, CX3CR1, CCDC25, SOD3, HTATSF1, F10, NT5M, C6, C1S, PSG4, LHFPL6, KCNJ15, OSMR, SPRY2, ALDH1A3, SPDEF, MAF, FBLN5, CXCL14, FOXA2,
GPR45, HOXA3, EMX2, DRAM1, UQCC1, PTHLH, DEFB4A, C2, APOL6, PLLP, MRAP, PTPRC, PSTPIP2, CXCL2, PSMG2, IGFBP6, PTPN2, EPB41L3, CH25H, HDAC6, IL18R1, DDB2, NR2C1, RNF43, PAOX,
DAG1, IFNGR1, POLR1B, CEACAM5, SP140, PDPR, ERC1, ITGB7, ACSL5, DHRS1, OSR2, P2RY6, ZNF611, EGFR, C1RL, OPA1, ADH1B, SP2, CYP1A2, SLC19A4P, GIMAP6, CCDC28B, IGF1, SOCS2, CAPZA1,
MOXD1, SNAI2, CDC42EP4, EHD3, RPS27L, CD248, COL16A1, TRPC6, CLEC1B, SPN, STAP2, UPB1, EGFL6

Decreased expression (214):
KIF5C, PPP4R3B, HPCAL1, ADCY2, FUT9, KLHL23, ACTR3B, CRIP2, AP3S2, SCAPER, ESM1, CIB1, TREM1, TMEM127, ABAT, CLIC3, ANKH, FUS, CFAP44, GNG4, SLC29A1, NADK, DPY19L2P2, ATAT1, SFMBT1,
DNTT, KCNJ4, ZER1, PDS5B, OPRK1, ATP1B3, ZNF529, ARHGEF9, SLCO1C1, KCNA4, TMED3, IQGAP2, FZD3, KDM5B, MPO, PEX11A, LRIF1, HSP90AA1, EPM2A, DNASE2B, KCTD5, MPHOSPH6, ETFA, RNFT2, LSM14B,
GGA1, DCX, ZNF107, ZNF177, PLXNA3, ITPKA, TMSB15A, ADAM22, DLL3, SLC8B1, EIPR1, BRINP3, PFKFB2, DLG4, PIEZO1, MARK2, SLC30A10, STOML1, FIG4, HPCAL4, TFRC, ARHGEF18, RRP12, C2CD2L, CCDC92,
SERHL2, JOSD1, SCMH1, ANGPT2, PEX26, BMP8A, HAUS6, HIRA, PTGES3, SCAI, DHRS2, PRSS3, DCAF17, NR0B2, DCLK2, SPINT2, MIR9-1HG, SLC30A4, FLNB, SIRT7, PLK3, INPP5A, ATG4B, DUSP9, LSR,
MIR600HG, OAZ1, OGFOD2, ADGRB3, DPF1, CSGALNACT1, LYPD3, ZNF117, VIL1, NMB, SLC4A4, CLGN, BSPRY, TMEM38B, STX4, GGA2, CCK, CD83, PLA2G5, PEG3, STYK1, GRAMD1B, LINS1, CENPBD2P, SLC9A1,
SIDT1, EGFL7, SLC7A5, PHLPP2, MAPT, ELOVL2, NOS3, TOM1, CSPG5, ZNF331, ATF7IP2, RFPL1S, KRT20, OPN3, AHSA1, DOC2A, HIC2, TTLL12, RHPN1-AS1, PTPRR, RND2, TMEM134, GABBR1, CRIP1, HIF3A,
SLC25A22, MTERF4, G6PD, MCOLN1, MEX3D, GUCA2B, DAP3, KRT36, ZCCHC2, POLE, CENPN, NKX3-2, HMGN1, EFNA3, GDI2, ACTN1, RPGRIP1L, COLGALT1, GSPT1, NXPH4, ATP6V0C, CACNA1I, PLOD2, RER1, KDELR3,
CHCHD2, ARHGAP17, GCG, ADTRP, ATP6V1F, SIPA1L3, NAGK, SLC12A5, COG5, ZNF493, SLC16A6, HSD11B2, SLC25A1, SPATA2L, ASMT, MACIR, PAX9, PPM1E, PRR13, CLC, RNF121, MSRB1, P2RX2, PDK4, SNHG20,
TMEM151B, CHRNA5, QSOX1, FZD5, LCT, PDXDC1, CA4, NINL, DNAJA4, CPVL, AOC2, TRIM36, SCAMP4, PPP4C

Gene list: BRD-A25869984
